Gene set: Severe Muscular Atrophy Cell-Derived GSE56284 1
Species: Mus musculus
Database: Enrichr library RNAseq Automatic GEO Signatures Mouse
Study: GSE56284
Set type: genes differentially expressed between conditions of a GEO RNA-seq study

Up-regulated or higher (250):
Zeb1, Fbxl16, Kif21a, Cadm1, Btbd17, Spsb4, Man2a2, Baiap2l1, Fbf1, Gm3375, Arhgap33, Ckb, Mageh1, Rgs12, Ntng2, St8sia1, Pou3f3, Sox1, Ccdc182, Hmga1b, Mapk8ip1, Ncam1, Tia1, Ppm1e, Magel2,
Lhfpl4, Pam, Kcnj10, Hspa12a, Tmem132a, Sparcl1, Plxnb1, Tpm3-rs7, Nrarp, Rps3a3, Dnaaf9, Gpm6b, Vldlr, Sstr2, Fjx1, Rplp0-ps1, Fam89b, Carmil3, Adamtsl1, Nkx2-2, Sox21, Hoxb8, Ankrd13b, Btg1, Arhgef4,
Marcks, Klc1, Gm6368, Tmsb4x, Ppm1l, Tmem44, Hoxb6, Igdcc3, Kif1b, Phf21b, Ccnjl, Ildr2, Chrna4, Sox3, Igsf11, Ripor2, Cemip2, Nell2, Lrrc4, Fam171a2, Msn, Chst8, Zfp36l1, Cspg5, D430019H16Rik,
Gm10709, Cntn2, Tubb2b, Itgb8, Moxd1, Sox9, Rab6b, Nsg2, Reep1, Crabp2, Ephb2, Adgrg1, Septin3, Zfp422, Hsd17b8, Map2, Kif5a, Acsl6, Hes5, Pfn2, Hoxb5, Pnma8b, Rpl15-ps6, Septin5, Nova2,
Klhl7, Trp53inp2, Cacfd1, Nuak2, Samd14, Celsr2, Pik3r3, Fam110a, Hoxc5, Epb41, Msi1, Gm15772, Smn1, Endov, Nxn, Plxnc1, Gdpd1, Haghl, Smarcc2, Hoxb4, Glra1, Tcaf1, Nova1, Hoxc4, Fhl1,
Rnd3, Lfng, Mllt11, Nfasc, Sema5b, Gm8730, Dtx4, Rps3a2, Prkce, Meis1, Ndn, Shd, Notch1, Ddc, Fabp7, Ndnf, Actr3-ps, Rps2-ps10, Map6, Zfp811, Shisa3, Crabp1, BC024139, Clcn6, Tbx20,
Zbtb18, Madd, Frmd4a, Mrpl48-ps, Rhbdl3, Scg5, Nf1, Sfrp1, Dpysl2, Arvcf, Cachd1, Celsr3, 5031439G07Rik, Gpc2, Ngfr, Dpysl4, Plxna3, Iqgap2, Tuba1a, Pank3, Srrm4, Stox2, Kalrn, Tmem94, Gng2,
Gm9625, Rnps1-ps, Pou2f2, Slc6a1, Scrn1, Metrn, Brsk2, Dll1, Mapk11, Mcf2l, Atat1, Sdk2, Rbmx, Nrp2, Vezf1, Slc1a3, Map1b, Sptbn2, Lrp8, Vangl2, Adcyap1r1, Prr36, Pogk, Olfml3, Gprc5b,
Tubb2a, Rps18-ps6, Rusc1, Plppr3, Ptprz1, Pak3, Tspan18, Dpysl3, Magee1, Gpm6a, Mycl, Epha5, Tmem132e, Lix1l, Syt11, Fam181b, Kif5c, Dpysl5, Nrbp2, Pdpn, Wdr13, Sox11, Wbp1, Unc5a, Gria2,
Peg12, Nrxn2, Fez1, Cacng4, Slc17a8, Fads1, Ncan, Olfm1, Jpt1, Rara, Rtn1, Ank3, Zfhx3, Adgrb1, Tns1, Slco5a1, Map1a, Ttyh1, Fndc5, Ptbp2, Snhg11, Elfn1, Cacna2d1, Sbk1, Lrrn1

Down-regulated or lower (250):
5830417I10Rik, Acan, Adam19, Adgre5, Ahcy, Ajuba, Akap12, Aldh9a1, Alg13, Alpl, Ano9, Anxa11, Anxa7, Apobec3, Arpc1b, Ass1, AU015836, AU018091, B3gnt7, B4galnt3, BC002163, Bcat2, Bex4, Brpf3, CAAA01093181.2,
Carnmt1, Castor1, Cdh1, Cdh3, Cdyl2, Cgnl1, Chac1, Clgn, Cndp2, Cripto, Cul4b, Cyb5r1, Cyct, Ddx3y, Dhx16, Diaph1, Dmrt1, Dnajc21, Dock6, Dppa2, Dppa3, Dppa4, Dppa5a, Dsg2, Dusp9,
Eif1a, Eif2s2, Eif2s3y, Eif4ebp1, Elf3, Emb, Eno1b, Epcam, Epha2, Epop, Erbb3, Esrp1, Esrrb, Erf, Etl4, Etv5, Ezr, Fam117a, Fam178b, Fn1, Foxh1, Fpgs, Frrs1, Fzd5, Gclm,
Gdf3, Gfpt2, Gjb3, Gm10182, Gm14150, Gm15195, Gm18551, Gm28438, Gm5855, Gm6594, Gm6969, Gm7862, Gm7993, Gm8935, Gpa33, Grb7, Hadh, Hat1, Haus4, Hjurp, Hmga1, Hsd17b14, Hsf2bp, Hsp90aa1, Hspa8,
Hspa9, Hspb1, Ifitm1, Ifitm2, Impa2, Ino80, Ipp, Itpr3, Jade1, Kank2, Kdm4c, Khdc3, Kif23, Kifc1, Klf2, Klf9, L1td1, Ldhb, Lef1, Lima1, Llgl2, Lrba, Ltbp4, Manba, Mkrn1,
Mov10, Mrpl15, Msh6, Mta3, Mthfd1, Mybl2, Myh9, Myl12a, Mylpf, Myo7a, Nanog, Nars1, Nat10, Nek2, Niban1, Nol6, Nop58, Nr1h5, Nr5a2, Nsun2, Nucleolin, Nup62cl, Nupr1, Orc1, Paics,
Pcyt1b, Pdlim1, Pecam1, Pfkp, Phb1, Phc1, Phf19, Piezo1, Piwil2, Plcg2, Plekhf2, Plp2, Pmaip1, Pml, Polr2e, Pou5f1, Ppihl, Prdm1, Prdx1, Ptk2b, Ptpn6, Pum3, Rab27a, Rarg, Rbm44,
Rbpms, Rbpms2, Rest, Rex2, Rhox5, Rnf17, Rps18, Rps2, Rps3a1, Rps4l, Rps6ka1, Rrs1, Ruvbl2, Rybp, S1pr2, Sall4, Sec24d, Septin1, Sfn, Sgo2a, Shc1, Slc1a5, Slc25a13, Slc27a2, Slc28a1,
Slc29a1, Slc35f2, Smad7, Spry4, Stag3, Styxl2, Syce2, Taf5l, Taf7, Terf1, Tex19.1, Tfap2c, Tfcp2l1, Tjp2, Tle6, Tpm3, Trib3, Trim6, Triml2, Trp53, Ttc39b, Tuba4a, Ubb-ps, Ube2s, Ulk1,
Ung, Upp1, Uri1, Utf1, Vasp, Wasf2, Wdr43, Zbtb8a, Zc3hav1, Zfp42, Zfp534, Zfp600, Zfp936, Zfp979, Zfp980, Zfp981, Zfp984, Zfp986, Zfp987, Zfp988, Zfp989, Zfp991, Zfp998, Zic3, Zic5
